Gene set: LJP006 HS578T 3H-BMS-387032-0.12
Species: Homo sapiens
Database: Enrichr library LINCS L1000 Chem Pert
Set type: genes differentially expressed after treatment with a drug or compound
Resource: https://clue.io/

Up-regulated or higher (35):
ALCAM, ALDH2, ARL3, CCL20, CFD, CHEK2, CILP, COL6A3, COMP, EIF5A, EPB41L2, FBLN1, GPC4, GPX1, GULP1, HOOK2, HSD17B4, IDO1, INPP5F, ITPR3, LTA4H, LTBP3, LYZ, MAOA, PAPSS1,
PRDX3, RAB13, SEL1L3, SLC1A1, SPINT2, STEAP1, TFPI2, TIMP3, TMT1A, TPD52L1

Down-regulated or lower (98):
ADM, ANXA1, ARID4B, ARL4C, ATF3, AURKA, BAMBI, BCL10, BCOR, BTG2, CCN1, CCNF, CDC25A, CDK17, CDKN2AIP, CEBPB, CEBPD, CITED2, CKS2, CRKL, CYTL1, DDIT4, DEPP1, DKK1, DLC1,
DNAJB1, DUSP1, DUSP5, DUSP6, DUSP7, EDN1, FBXL12, GADD45A, GADD45B, GATA3, H2AX, HERPUD1, HES1, HILPDA, HMOX1, HOXA5, HSPA1A, ID2, IER2, IER3, IER5, IFI27, IFI44L, INAVA, INSIG1,
JMJD6, JUN, JUND, KDM3A, KLF4, KLF6, KRT5, LMO2, LPIN1, MAFF, MAP7, MARCKS, MAT2A, MCL1, MTERF3, MYC, NFIL3, NFKBIA, PDGFA, PLK2, PROM1, PSRC1, PTGER4, RRS1, RUNX3,
SGK1, SLC38A2, SOX4, SOX9, SPP1, SPRY1, SRSF7, TFAP2A, TFAP2C, TGFBR3, TLE4, TM4SF1, TMEM255A, TRD, TRDV3, TRIM29, TSC22D2, WEE1, XBP1, ZFP36, ZFP36L1, ZFP36L2, ZNF217
